# BRD-K30632436_CTB_HEPG2_24_h_3.33_um

Organism: Homo sapiens
Source: Harmonizome dataset LINCS L1000 CMAP Signatures of Differentially Expressed Genes for Small Molecules
Set type: small molecule perturbation
Association: gene-small molecule associations by differential expression of gene following small molecule perturbation
Measurement: gene expression by L1000 assay

Increased expression (52):
ABHD4, MAF, UGDH, VLDLR, EFHC1, AKR1B10, LIMS1, FAH, SULT1C2, PTPN6, SLC7A11, AKR1C3, TXNRD1, GCLC, WFS1, NAV2, GCLM, S100P, BST2, CPS1, GULP1, SPON2, DIRAS3, MXRA8, SEC31A,
SLC25A14, SQSTM1, HMOX1, SPP1, INHBB, TBX3, HAL, AKR1C2, AKR1C1, DDIT4, FABP4, GPX2, BNC2, MARCKS, AKR1B1, CRELD2, PEG3, DUSP1, VAT1, SELENOP, PDGFD, DLK1, TSKU, PIR, TKT,
RGS5, TALDO1

Decreased expression (34):
SATB2, SLC2A6, RUNX3, PRSS2, MGP, S100A9, MXRA7, GALNT3, RAD51C, EMP1, IGHM, MMP2, MYBL1, 1060P11.3, EFEMP1, TNC, CHI3L1, FABP7, CADM1, IGFBP5, CRYBG1, JCHAIN, KPNA2, LGALS1, LMO4,
TPSAB1, IPO13, HLA-DQB1, ALDH1A3, TOP2A, TUBB6, CD9, TPSB2, DPYSL2
